ivermectin_caenorhabditis elegans_gpl200_gse22660
Homo sapiens, Harmonizome dataset GEO Signatures of Differentially Expressed Genes for Small Molecules

Study: GSE22660
Link: http://www.ncbi.nlm.nih.gov/geo/query/acc.cgi?acc=GSE22660
Set type: small molecule perturbation
Association: gene-small molecule associations by differential expression of gene following small molecule perturbation
Measurement: gene expression by microarray

Decreased expression (5):
AACS, PTPRU, PDCD1, CHST6, CXCL13
